Gene list: LJP006 MDAMB231 24H-alvocidib-0.37
Species: Homo sapiens
Database: Enrichr library LINCS L1000 Chem Pert
Set type: genes differentially expressed after treatment with a drug or compound
Resource: https://clue.io/

Up-regulated or higher (159):
FAM117A, AAK1, CES1, TSPAN7, ME1, SORD, TTC3, TRD, IFITM1, IL2RG, BTG2, VWA5A, AIF1, SNAP25, SERPINF1, CYP4B1, ALOX5AP, SRC, IGFBP2, COL6A1, ID4, SPIN1, ALDH5A1, PTPRC, CXCL8,
ANXA9, IL7R, G0S2, ADH5, ACKR3, AKR1C1, CD52, TSPAN13, COL4A5, TF, ATF3, IGHM, DHRS2, RBP1, TGFBR3, AMFR, ITM2A, HLA-DPA1, CCL4, FLRT3, ABCC5, FMO2, AQP1, GUK1, GUCY1B1,
EGR1, CADM1, STK26, ZNF331, CLU, LDHB, ZNF423, FCER1G, ADIRF, XIST, CD3D, PDCD4, KDM4B, A2M, PLVAP, FOSB, MAL, RAPGEF5, PRKAR2B, POLR2L, SCGB1A1, AGR2, NTS, HCAR3, SELENOP,
CD59, GADD45B, TYROBP, CD48, RAB20, TRBC1, CEBPA, CFD, CFI, CD84, PTGS1, SH2D1A, ADA, DKK3, GSTM3, CTTN, QPRT, PTGDS, CCL20, THBS4, COL5A2, STK38L, HES1, ASPN, RGS1,
ASAH1, CREB1, LYN, RBP4, SORL1, ENPP2, HMGN5, CYB5A, FBLN1, PLLP, CEP70, MXRA7, LAMP3, IKZF1, HOXA5, RASGRP1, LEF1, HLA-DQA1, NHERF1, MXRA5, WNT5A, IGFBP3, COL6A2, ADH1B, PPIB,
CD4, IDS, ACKR1, ICAM3, ARHGDIB, SPARCL1, RGS5, GPX3, HLA-DQB1, TNS1, KIF5C, COL1A2, ERBB4, FEZ1, DHCR24, PIK3R1, CKB, SF1, CAV1, LTBP1, AKR1C2, MSX1, ITK, CTSW, FGFR3,
SMYD3, VWF, COL11A1, CETN2, TFDP2, SIK1, HLA-DPB1, DSTN, CAV2

Down-regulated or lower (92):
- KRT23 (keratin 23)
- KCNN4 (potassium calcium-activated channel subfamily N member 4)
- UBE2S (ubiquitin conjugating enzyme E2 S)
- TRAPPC3 (trafficking protein particle complex subunit 3)
- ZDHHC6 (zDHHC palmitoyltransferase 6)
- CLTA (clathrin light chain A)
- TUBB3 (tubulin beta 3 class III)
- UGT2B17 (UDP glucuronosyltransferase family 2 member B17)
- SGK1 (serum/glucocorticoid regulated kinase 1)
- ADRB2 (adrenoceptor beta 2)
- ATP1B1 (ATPase Na+/K+ transporting subunit beta 1)
- LBR (lamin B receptor)
- IMPA2 (inositol monophosphatase 2)
- DNMBP (dynamin binding protein)
- CHEK2 (checkpoint kinase 2)
- SUV39H1 (SUV39H1 histone lysine methyltransferase)
- PFKP (phosphofructokinase, platelet)
- NDC80 (NDC80 kinetochore complex component)
- EED (embryonic ectoderm development)
- KHDC4 (KH domain containing 4, pre-mRNA splicing factor)
- YTHDF1 (YTH N6-methyladenosine RNA binding protein F1)
- PCNA (proliferating cell nuclear antigen)
- PLK2 (polo like kinase 2)
- USP1 (ubiquitin specific peptidase 1)
- KRT7 (keratin 7)
- KLF4 (KLF transcription factor 4)
- USP22 (ubiquitin specific peptidase 22)
- ABCF3 (ATP binding cassette subfamily F member 3)
- S100A7 (S100 calcium binding protein A7)
- DPYSL2 (dihydropyrimidinase like 2)
- CEACAM5 (CEA cell adhesion molecule 5)
- CXCL14 (C-X-C motif chemokine ligand 14)
- TCN1 (transcobalamin 1)
- AURKA (aurora kinase A)
- CDC42EP3 (CDC42 effector protein 3)
- NPAS2 (neuronal PAS domain protein 2)
- SFRP1 (secreted frizzled related protein 1)
- CDC20 (cell division cycle 20)
- STX3 (syntaxin 3)
- TFAP2C (transcription factor AP-2 gamma)
- CALML5 (calmodulin like 5)
- NET1 (neuroepithelial cell transforming 1)
- MACF1 (microtubule actin crosslinking factor 1)
- DNAJB1 (DnaJ heat shock protein family (Hsp40) member B1)
- H1-0 (H1.0 linker histone)
- ATP1A1 (ATPase Na+/K+ transporting subunit alpha 1)
- CANT1 (calcium activated nucleotidase 1)
- FBL (fibrillarin rRNA 2'-O-methyltransferase)
- SDC4 (syndecan 4)
- ARF6 (ARF GTPase 6)
- RAE1 (ribonucleic acid export 1)
- PKM (pyruvate kinase M1/2)
- TIMM9 (translocase of inner mitochondrial membrane 9)
- JADE2 (jade family PHD finger 2)
- UBE2C (ubiquitin conjugating enzyme E2 C)
- TPBG (trophoblast glycoprotein)
- CRK (CRK proto-oncogene, adaptor protein)
- ELOVL6 (ELOVL fatty acid elongase 6)
- TLE1 (TLE family member 1, transcriptional corepressor)
- RNPS1 (RNA binding protein with serine rich domain 1)
- OXA1L (OXA1L mitochondrial inner membrane insertase)
- LASP1 (LIM and SH3 protein 1)
- CDC25B (cell division cycle 25B)
- TRAM2 (translocation associated membrane protein 2)
- BUB3 (BUB3 mitotic checkpoint protein)
- NKX3-1 (NK3 homeobox 1)
- SCAND1 (SCAN domain containing 1)
- FZD7 (frizzled class receptor 7)
- KLK5 (kallikrein related peptidase 5)
- FOSL1 (FOS like 1, AP-1 transcription factor subunit)
- SNRNP40 (small nuclear ribonucleoprotein U5 subunit 40)
- B4GALT5 (beta-1,4-galactosyltransferase 5)
- EZH2 (enhancer of zeste 2 polycomb repressive complex 2 subunit)
- NUP62 (nucleoporin 62)
- TXLNA (taxilin alpha)
- MKI67 (marker of proliferation Ki-67)
- CCR2 (C-C motif chemokine receptor 2)
- RRM2 (ribonucleotide reductase regulatory subunit M2)
- NOTCH2 (notch receptor 2)
- SLC16A3 (solute carrier family 16 member 3)
- CCNA2 (cyclin A2)
- CTBP2 (C-terminal binding protein 2)
- TMPO (thymopoietin)
- HSPH1 (heat shock protein family H (Hsp110) member 1)
- UBE2I (ubiquitin conjugating enzyme E2 I)
- SRSF5 (serine and arginine rich splicing factor 5)
- XPO7 (exportin 7)
- MELK (maternal embryonic leucine zipper kinase)
- VCAN (versican)
- DNAJC7 (DnaJ heat shock protein family (Hsp40) member C7)
- F2RL1 (F2R like trypsin receptor 1)
- PTX3 (pentraxin 3)
